# CRCGN012_HEPG2_24H:L22

Organism: Homo sapiens
Source: Harmonizome dataset Carcinogenome Chemical Perturbation Carcinogenicity Signatures
Set type: small molecule perturbation
Association: gene-small molecule perturbation associations by differential expression of gene following small molecule perturbation
Measurement: gene expression by L1000 assay

urea 5.25 um perturbation at 24 h in HEPG2 (Carcinogenome)

Increased expression (27):
- CBR3 (carbonyl reductase 3)
- E2F2 (E2F transcription factor 2)
- P4HTM (prolyl 4-hydroxylase, transmembrane)
- MLLT11 (MLLT11 transcription factor 7 cofactor)
- RPL39L (ribosomal protein L39 like)
- C2CD2 (C2 calcium dependent domain containing 2)
- UBQLN2 (ubiquilin 2)
- ABCC5 (ATP binding cassette subfamily C member 5)
- NUDT9 (nudix hydrolase 9)
- SNAP25 (synaptosome associated protein 25)
- TBC1D31 (TBC1 domain family member 31)
- PPARG (peroxisome proliferator activated receptor gamma)
- GPATCH8 (G-patch domain containing 8)
- NFATC4 (nuclear factor of activated T cells 4)
- IKBKE (inhibitor of nuclear factor kappa B kinase subunit epsilon)
- GATA3 (GATA binding protein 3)
- SORBS3 (sorbin and SH3 domain containing 3)
- ADGRG1 (adhesion G protein-coupled receptor G1)
- EPHA3 (EPH receptor A3)
- PTPRC (protein tyrosine phosphatase receptor type C)
- XPNPEP1 (X-prolyl aminopeptidase 1)
- MAP7 (microtubule associated protein 7)
- GSTZ1 (glutathione S-transferase zeta 1)
- RAB31 (RAB31, member RAS oncogene family)
- METRN (meteorin, glial cell differentiation regulator)
- DYRK3 (dual specificity tyrosine phosphorylation regulated kinase 3)
- EZH2 (enhancer of zeste 2 polycomb repressive complex 2 subunit)

Decreased expression (27):
- DNAJA3 (DnaJ heat shock protein family (Hsp40) member A3)
- ADI1 (acireductone dioxygenase 1)
- LDHD (lactate dehydrogenase D)
- DSG2 (desmoglein 2)
- ST6GALNAC2 (ST6 N-acetylgalactosaminide alpha-2,6-sialyltransferase 2)
- HACD3 (3-hydroxyacyl-CoA dehydratase 3)
- UBE3C (ubiquitin protein ligase E3C)
- PDLIM1 (PDZ and LIM domain 1)
- TLE1 (TLE family member 1, transcriptional corepressor)
- GDF15 (growth differentiation factor 15)
- MAPK13 (mitogen-activated protein kinase 13)
- ILK (integrin linked kinase)
- EGF (epidermal growth factor)
- PDHX (pyruvate dehydrogenase complex component X)
- RNF167 (ring finger protein 167)
- PRPF4 (pre-mRNA splicing tri-snRNP complex factor PRPF4)
- APIP (APAF1 interacting protein)
- GDPD5 (glycerophosphodiester phosphodiesterase domain containing 5)
- ASAH1 (N-acylsphingosine amidohydrolase 1)
- ACADM (acyl-CoA dehydrogenase medium chain)
- GMPR (guanosine monophosphate reductase)
- CCNB2 (cyclin B2)
- TXLNA (taxilin alpha)
- WASHC4 (WASH complex subunit 4)
- MGRN1 (mahogunin ring finger 1)
- CAB39 (calcium binding protein 39)
- ZNF76 (zinc finger protein 76)
